# heliotrine-4739

Organism: Homo sapiens
Source: Harmonizome dataset CMAP Signatures of Differentially Expressed Genes for Small Molecules
Set type: small molecule perturbation
Association: gene-small molecule associations by differential expression of gene following small molecule perturbation
Measurement: gene expression by microarray

Increased expression (100):
- HLCS (holocarboxylase synthetase)
- MAPT (microtubule associated protein tau)
- IRF5 (interferon regulatory factor 5)
- HYAL3 (hyaluronidase 3)
- TMLHE (trimethyllysine hydroxylase, epsilon)
- HMGN5 (high mobility group nucleosome binding domain 5)
- YY2 (YY2 transcription factor)
- BAZ2A (bromodomain adjacent to zinc finger domain 2A)
- MAB21L1 (mab-21 like 1)
- SCAND2P (SCAN domain containing 2 pseudogene)
- TJAP1 (tight junction associated protein 1)
- APC (APC regulator of Wnt signaling pathway)
- CYP2A6 (cytochrome P450 family 2 subfamily A member 6)
- CYP2C9 (cytochrome P450 family 2 subfamily C member 9)
- ICOSLG (inducible T cell costimulator ligand)
- ARAP1 (ArfGAP with RhoGAP domain, ankyrin repeat and PH domain 1)
- ITM2C (integral membrane protein 2C)
- PCDHB11 (protocadherin beta 11)
- NFATC1 (nuclear factor of activated T cells 1)
- SLC30A3 (solute carrier family 30 member 3)
- MUC3A (mucin 3A, cell surface associated)
- OPRL1 (opioid related nociceptin receptor 1)
- NECTIN3 (nectin cell adhesion molecule 3)
- FRMD4B (FERM domain containing 4B)
- AKT3 (AKT serine/threonine kinase 3)
- GPSM3 (G protein signaling modulator 3)
- LIMK2 (LIM domain kinase 2)
- SRPRA (SRP receptor subunit alpha)
- GLS (glutaminase)
- HIPK2 (homeodomain interacting protein kinase 2)
- PCDHGA3 (protocadherin gamma subfamily A, 3)
- CD209 (CD209 molecule)
- RPS6KA2 (ribosomal protein S6 kinase A2)
- MMP14 (matrix metallopeptidase 14)
- CLTC (clathrin heavy chain)
- TCP10L3 (t-complex 10 like 3 (pseudogene))
- CLTB (clathrin light chain B)
- BCL2L10 (BCL2 like 10)
- ADAM5 (ADAM metallopeptidase domain 5 (pseudogene))
- LAMB4 (laminin subunit beta 4)
- SERPINB5 (serpin family B member 5)
- KRT9 (keratin 9)
- MED25 (mediator complex subunit 25)
- OXCT2 (3-oxoacid CoA-transferase 2)
- WDR55 (WD repeat domain 55)
- AOC3 (amine oxidase copper containing 3)
- CDK13 (cyclin dependent kinase 13)
- CAV2 (caveolin 2)
- STAB2 (stabilin 2)
- HSF1 (heat shock transcription factor 1)
- VWA5A (von Willebrand factor A domain containing 5A)
- LMX1B (LIM homeobox transcription factor 1 beta)
- TNFSF9 (TNF superfamily member 9)
- TMCC2 (transmembrane and coiled-coil domain family 2)
- QTMAN (queuosine-tRNA mannosyltransferase)
- KRT14 (keratin 14)
- ABCB4 (ATP binding cassette subfamily B member 4)
- AKT2 (AKT serine/threonine kinase 2)
- CCR1 (C-C motif chemokine receptor 1)
- DLC1 (DLC1 Rho GTPase activating protein)
- TAGLN3 (transgelin 3)
- RAB6B (RAB6B, member RAS oncogene family)
- PPP1R2C (PPP1R2 family member C)
- CNTNAP2 (contactin associated protein 2)
- TTPA (alpha tocopherol transfer protein)
- BCL6 (BCL6 transcription repressor)
- HS3ST3A1 (heparan sulfate-glucosamine 3-sulfotransferase 3A1)
- IFNW1 (interferon omega 1)
- TPSD1 (tryptase delta 1)
- SMAD1 (SMAD family member 1)
- PTGER2 (prostaglandin E receptor 2)
- PBOV1 (prostate and breast cancer overexpressed 1)
- BMP10 (bone morphogenetic protein 10)
- LRCH4 (leucine rich repeats and calponin homology domain containing 4)
- PIK3IP1 (phosphoinositide-3-kinase interacting protein 1)
- CALCR (calcitonin receptor)
- PTK2B (protein tyrosine kinase 2 beta)
- CRYGC (crystallin gamma C)
- ETV2 (ETS variant transcription factor 2)
- PDPR (pyruvate dehydrogenase phosphatase regulatory subunit)
- ICA1 (islet cell autoantigen 1)
- CAVIN1 (caveolae associated protein 1)
- GSK3A (glycogen synthase kinase 3 alpha)
- ITGA2B (integrin subunit alpha 2b)
- NUP188 (nucleoporin 188)
- BICDL1 (BICD family like cargo adaptor 1)
- OR1D2 (olfactory receptor family 1 subfamily D member 2)
- COL1A1 (collagen type I alpha 1 chain)
- ZNF155 (zinc finger protein 155)
- MNDA (myeloid cell nuclear differentiation antigen)
- PEG10 (paternally expressed 10)
- MST1 (macrophage stimulating 1)
- MOB3B (MOB kinase activator 3B)
- PRKCE (protein kinase C epsilon)
- CSNK1G1 (casein kinase 1 gamma 1)
- GAP43 (growth associated protein 43)
- MALT1 (MALT1 paracaspase)
- ZNF639 (zinc finger protein 639)
- SYNC (syncoilin, intermediate filament protein)
- ADAMTS13 (ADAM metallopeptidase with thrombospondin type 1 motif 13)

Decreased expression (98):
ACBD4, ACTL8, ARPIN, ATG2A, B3GALT4, BAP1, BCORL1, BFSP1, C1orf21, CACNA1H, CAMK1, CARF, CCRL2, CDADC1, CDK20, CEP97, CISH, CLIC2, CLN6, CYP26A1, CYP4F11, DEAF1, DGKE, DNAJC28, DNAL4,
DNM1, DRC9, DSPP, DYM, ENTREP1, EVPL, F2R, FBXL2, FBXW7, FLCN, GATA4, GUSBP3, HCG4, HIRA, HTR1E, HYI, IFT81, INPP5J, KCNMB1, LOC100287590, LRRC37A3, LTBP2, LY6G6C, MEFV, MMRN2,
MOCS3, MXD3, NOTCH1, NPTX1, OLFML2A, OR2F1, P2RY1, PER3, PGPEP1, PIM1, PIP5K1A, PLAT, POLL, POM121, POMT2, PRSS53, PTPRS, RAB36, RAB3IL1, RAI2, RALGPS2, RASAL1, RFPL3, RPL23AP32, SAMD9,
SAYSD1, SCHIP1, SDC3, SEC14L2, SEMA4D, SHPK, SIK1, STX1A, TAP1, TENT5C, TFF2, TICAM1, TNKS2, TOP6BL, TRABD, VGF, VIPR1, VPS9D1, ZBTB33, ZNF137P, ZNF180, ZNF652, ZNF747
